Organism: Homo sapiens
Source: Enrichr library LINCS L1000 Chem Pert
Set type: genes differentially expressed after treatment with a drug or compound
Resource: https://clue.io/

Up-regulated or higher (238):
ACTL7A, DHRS12, COL18A1, HNRNPL, DR1, TMEM97, ELP4, BDH2, CMPK1, EDNRA, GNA15, GAL, PAGR1, HADHA, APOE, POGLUT2, HLA-DRA, KAT2B, GABRA6, GUCY1B2, ANGPTL2, AOX1, APLP1, IPO7, TADA3,
PSMA1, PTPRF, ZNF91, MCOLN1, HAB1, AHCYL2, DAG1, AKAP9, ADRA1A, ZNF821, CSF2RA, DCTN5, TAF5, CFH, SPAG4, GALNT3, ADCYAP1, PNLIPRP2, ANKRD34C, CDK13, NR0B1, MTERF3, EPHA3, PLXND1, AURKA,
MLLT11, DPT, APOOL, NPAS2, CAMSAP2, ASPH, NPAS1, IGHM, GK, APBB2, XK, BABAM2, EIF3A, WNT7A, CLASP2, SPAG7, RNH1, PEG3, CRH, STUM, AZGP1, ITGB3, TRIM2, HES1, AKR1C2,
APEH, HOXB8, CDC14B, ABCA1, ZNF813, BRCA2, ALDOB, GP9, FBXO24, STK10, ITGA2, NPY, WASHC3, CAPG, CHRNA3, EP300, GOLGA1, EPS8L1, TBC1D9, ANKRA2, C1QB, DCUN1D4, ACAA2, IL17RC, ARPP19,
GHR, HDGFL3, DKFZP434A062, FOSL2, CCND2, CERS4, GYS1, CCDC177, NFKB2, ACVR2B, PPP1R3D, BEST2, ELK1, VCAM1, CHRNA2, ITPK1, ATXN2L, H2AX, CACNA1D, NR0B2, CCKBR, TFDP2, PTGES, COPZ2, ZNF862,
ARID1A, PLS1, CCDC144A, ATP6V0A2, VAMP2, ATP6V0E1, HSPH1, C2CD3, ADAMTS7, CCNA1, AKAP13, AP1S1, CDKN2A, CYP1B1, TEDC2, ACOT9, PTPN12, AVP, CA5BP1, GUCY1B1, KCNH6, CPNE3, ANO3, AP1S2, PPT1,
C2CD2L, ANK1, PRSS53, LAP3, CASKIN2, ERBB2, ALMS1, ALAD, BPESC1, NABP2, DDX27, CLOCK, BNC2, FOXJ2, KDM6A, IL16, CYP11A1, HLA-F-AS1, ITGA2B, ITGA8, DPM2, TFAM, APLNR, CD8B, DST,
AKR7A2, ANKRD12, ST3GAL6, NR2F6, ENDOU, HS2ST1, GNA14, RAB3GAP2, CLN3, CCT6A, ZNF83, CD58, ITGB4, SPIDR, CANT1, CES2, LST1, COPS7B, FSHB, HDAC6, TMEM230, CD81, APOA1, GOLGB1, ACOX1,
PTMA, FKBP3, KCNQ2, KLHL26, FASTKD5, RMC1, DPF2, GPRASP3, CALU, HMGXB4, FRS2, IMPG1, ZNF586, RETREG2, CPOX, PROS1, KDM4C, TCP10L3, ARG2, ALDH3A1, ASS1, C1QA, CA4, ACVRL1, LAMA3,
NPHP4, ENPP1, RASA1, SYNRG, CASP1, NUP160, NFIB, ALDH7A1, APIP, MTF2, ASB4, COPS8, BIRC5

Down-regulated or lower (204):
CTTN, AKAP13, JPT2, SLC25A46, ZNF10, ADAP2, SH3BP5, GNG11, PTGES, PCLAF, TALDO1, OXCT1, GGCX, DNAJC6, DPYSL3, GAA, EPHA3, FAIM, ATRX, PUM2, PTPN1, LYRM1, OGT, CALM1, DNAH17,
OXA1L, ANXA11, TCERG1, DAXX, EFHD1, CSPG5, NUP133, CLEC7A, SIRT5, GET1, CAMK2G, DCTN3, RGS2, CPA2, CLEC4M, AZIN1, CYFIP2, GEMIN8, CROCC, BUB1, CRTC1, MTDH, AAMDC, AIMP2, AP1M2,
RMI1, MYL9, HSD17B11, CALHM2, CALML4, CYP1A1, PPWD1, CDR2, MNAT1, DTX3, GJA5, PTGER4, PPP2R5D, ATP6V0E1, ADCY2, CHRNG, ACTR2, RFX5, BOP1, CBX3, HRC, ABCB6, HBB, ASGR1, PGGT1B,
TSPAN3, CTDSP1, TUBB6, FOXI1, RBM12B, FTSJ1, AASDHPPT, PLSCR1, GAPDH, CNOT7, GDI2, BCLAF1, ID3, LDB3, DOK4, KNG1, CD28, CENPE, PTGDR, FGF18, PSMC6, RBPMS, NUSAP1, CALY, GMNN,
SHB, ELAC1, HAX1, H2AZ2, BRD4, FGF5, F3, HLA-DMA, H2BC8, CHD3, HHEX, GPR137, BIN1, CR2, BLCAP, CD244, PTK2B, EIF5A, DRAM1, CAMSAP1, CCKAR, ASB1, CHRNA4, TMED10, CTNND1,
KIFBP, ADAT1, NOSIP, EIF4G1, BTN1A1, SPDL1, VPS72, DUSP4, XBP1, ST7, APOBEC3G, LINC01565, RNMT, AP3D1, ENSA, ADGRE3, CETN2, CHAT, EPRS1, ALMS1, CTRL, CD52, DIAPH2-AS1, EIF4A1, ACTR5,
TRMT5, CHD7, EYA2, COA1, PC, NAV2, ID4, GPAA1, CRYZ, ACVR1, CDC14A, TANC2, FOXF1, PRB1, HINT1, TMCO1, ITGB3BP, NIPSNAP1, CAV1, ARID5B, EPS8L2, CEP135, CHP2, TOX4, HAVCR1,
IL1A, KCTD5, DCK, PRDX6, EIF3M, DEGS1, BCR, PVRIG, CFLAR, CTDP1, BRF2, COL8A1, ATP2A3, ANAPC5, TOP2A, KDELR2, DSCC1, DVL3, AMD1, DHRS2, APBB2, COX7C, BLK, DOCK6, HROB,
CCZ1, PIGB, GHITM, RAB3GAP1

Gene list: CPC004 HA1E 24H-vorinostat-10.0
